Organism: Homo sapiens
Source: Harmonizome dataset Carcinogenome Chemical Perturbation Carcinogenicity Signatures
Set type: small molecule perturbation
Association: gene-small molecule perturbation associations by differential expression of gene following small molecule perturbation
Measurement: gene expression by L1000 assay

Increased expression (64):
P4HTM, UBQLN2, PRR15L, CHN1, E2F2, INPP4B, AMDHD2, TAC4, GPER1, PNKP, PPARG, DYNLT3, GNAI1, PRKCQ, ATP11B, IDE, CBR3, CIAO3, NUDT9, GSTZ1, ANO1, TIAM1, ABHD6, GNAI2, NOL3,
LOC122526780, NMU, PYCR1, CAMK1, MRTFB, ACP6, CYCS, LRBA, STX18, MKRN2, PTK2, ENO2, DCUN1D4, CDK6, TBX2, BORA, FIP1L1, PRR16, TPO, SELENOF, UNC119B, FKBP5, ITGB3BP, MAGI1, CDC45,
RBP4, PI4KA, CSTPP1, PGR, ATAD2, RPL36A, DUOX2, TMEM39B, ALDH18A1, RPS19, SPRED2, PARP3, CAAP1, EPHB6

Decreased expression (51):
HACD3 CCNB2 HMGCS1 ST6GALNAC2 VAT1 NT5DC2 ZNF586 YTHDF1 SLC7A5 IARS2 THAP11 CAB39 CDC20 SNX11 CPNE3 PCNA TES MAP4K4 EGF EIF5 HSD17B7 QSOX1 SETD6 KRT23 NKIRAS2
ELF5 TGM5 ORC6 SLC25A16 DPP8 DAAM1 SAP25 FGFBP1 VPS4B BRIX1 KCTD2 ANKRD10 LGR4 RNF111 PCTP DNAJB6 BICRA CD5L LRFN4 HAUS2 TIMM50 PRRG4 NEFH WASHC4 PYCARD
INSIG1

Gene set: CRCGN012_HEPG2_24H:I05
penicillin-v-potassium 1.29 um perturbation at 24 h in HEPG2 (Carcinogenome)
